Gene list: etofylline-5048
Species: Homo sapiens
Database: Harmonizome dataset CMAP Signatures of Differentially Expressed Genes for Small Molecules
Set type: small molecule perturbation
Association: gene-small molecule associations by differential expression of gene following small molecule perturbation
Measurement: gene expression by microarray

Increased expression (100):
ABCA2, AGPAT4, APAF1, APOC1, APOD, ARHGAP26, ARSD, ASIC1, ASIC3, ATF7, BCL11B, BMP1, BMP7, CD244, CD58, CDK13, CHRM5, COQ7, CREBZF, DCTN1, DHX34, DNAH7, DOCK9, EGLN3, EPB41L4B,
ESR1, FGFR1, FKBP10, FKSG49, FMO5, GAL, GAS2L1, GPATCH4, GRB7, GRM8, GSN-AS1, HNRNPM, IL17RB, IL1R1, KCNAB1, KIAA0319L, KLF12, KLHL22, KYNU, LIMD1, LLPH, LRRC37A3, MAP2K5, MATN3, MMP11,
MMP25, MMP3, MPL, MRTFA, MST1, MUC8, MYO9B, NEBL, NEUROD1, NF1, NFRKB, NPFF, ORC5, OTULINL, PCDH7, PID1, PLCB1, PLEKHG3, PLIN2, PPP4R4, PRR5, PRSS12, PSMB9, RAB26, RASSF9,
REL, REPS1, RETREG1, RHOBTB3, RPL35A, RTCA, SCAF4, SCN3A, SEMA4G, SLC16A7, SLC44A1, SNAPC5, SOX5, ST6GALNAC2, SZT2, TM2D1, TNFSF4, TRAF4, TRIM33, UGT2B15, VNN1, VPS13A, WNK1, ZBTB17, ZNF518A

Decreased expression (100):
TSPOAP1, TOM1, CAPN15, ZMAT5, CTDP1, RIN1, LOC257152, TRPC5, KLK6, KLC2, SAYSD1, APLP1, MAPK12, ZNF768, CDKN2D, TUBG2, IFI6, MUC3B, CNN1, RNF39, TRMT9B, KIRREL1, FBXL7, PXMP4, ORAI3,
RELB, NXN, PRSS53, CIAO3, OR7E47P, BMP15, KDM7A, ERF, KRT31, SERPINI1, H3C3, NT5DC3, ZNF141, ZNF639, CEP131, EVPL, SRD5A3, CRY2, GUCY1B2, TMEM212, JHY, PLEKHO1, FBXO31, PACS1, MLYCD,
TMEM8B, ZNF552, ANKRD36, LYPD3, SLC35C1, C14orf93, ZC2HC1C, TINAGL1, PRR7, NDE1, LATS1, CD70, TUBA3C, ZNF862, ZNF32, EXOSC1, PRKG2, EDIL3, SEMA4D, MRNIP, ZNF358, ASTE1, EEF2KMT, SLC25A23, PGPEP1,
IFNA17, SNTA1, ARL14, FUZ, STAC, MFGE8, H2BC15, RGS19, CFAP45, MFSD11, CCP110, PPP1R3C, HP1BP3, MAP3K7CL, SGK2, SCN8A, CHRDL1, STBD1, SLC37A1, ZNF747, HOXC5, SCAI, DDX31, NME5, SLC18A2
